# Nimesulide_NCI-H661

Organism: Homo sapiens
Source: Harmonizome dataset Tahoe Therapeutics Tahoe 100M Perturbation Atlas
Set type: drug perturbation
Association: gene-drug perturbation associations by differential expression of gene following drug perturbation
Measurement: gene expression by RNA-seq

Nimesulide perturbation in NCI-H661 cell line (Tahoe Therapeutics)

Increased expression (100):
TSC22D2 ERO1A TRA2A QKI ZNF292 FBXO11 RPS2 PDIA3 RLF PPIA PFN1 JMJD1C NAMPT RERE MKLN1 PGAP1 CDC73 FOXG1 MTF2 PTBP2 TLK1 WBP11 PTPN12 RPL28 NEK7
NOP58 SRP54 FERMT2 RPS6 ZC3H15 PDIA6 NDFIP1 SFTPA2 TMEM64 CTNNB1 PARD3 DENND4C WTAP ACSL3 CAPZA2 FNDC3B AGTPBP1 UBE2G1 MMAB HMGA2 UBE2D3 PDE4D ZFP36 SRRM1 USP3
FTH1 AGO3 EEF1A1 PDS5B BCLAF1 RAB1A EIF3H RBM39 ASPH RPS6KC1 PDS5A FNBP1L HDAC9 PSMC6 ILRUN NCKAP1 CNOT4 PPM1B RAB10 TCEA1 SEC63 PPP3R1 CCNL1 VEZT GRB10
NUP58 REV3L PUM1 OSBPL8 SLMAP GPCPD1 SNX2 BIRC6 MEMO1 TP53BP2 LUC7L2 NPR2 MAP3K7 MBD5 MAP1LC3B PNISR GOLGA4 DHX15 FAM13A DNAJC3 PAPOLA TXNL1 NDRG1 PRR16 WSB1

Decreased expression (100):
TMSB10 COL11A1 VIM CADM2 HSP90AB1 IMMP2L TOP2A PCLO ROBO1 ERBB4 PTMA PCDH9 ENO1 ARL6IP1 GPC3 HSPA5 LOC112694756 RBMS3 CTNNA2 MKI67 NFKBIA HMGB2 EEF2 MYL6 TENM3
UBC CENPF HCN1 PEG10 HNRNPA2B1 APP UACA NUCKS1 HNRNPU BAZ1A CDH6 RPS27A ADGRL2 COL3A1 TPR HSP90AA1 ADGRL3 CALR PRKDC COL5A2 GSE1 HNRNPA1 CENPE PARD3B COL1A2
PBX3 LDHA XPO1 POTEF LIN28B CSMD3 PTGES3 TTC28 ADGRV1 NAP1L1 CALU RPS16 STMN1 TMSB4X APOE NPAS3 RPS5 CKAP5 SLIT2 SMC4 RAI1 TPX2 PGK1 RPL23 USH2A
TEX11 DOCK5 PCDH7 TRPS1 MEIS2 NR2F1 ACTG1 HS3ST5 PDIA4 THBS1 ATP5F1B SET KCTD16 SFPQ ZFHX4 KIF4A CKAP2 TRERF1 MYH9 ANK2 SGO2 EIF4A2 PRELID2 EEF1G CAP1
